Organism: Homo sapiens
Source: Harmonizome dataset LINCS L1000 CMAP Chemical Perturbation Consensus Signatures
Set type: small molecule perturbation
Association: gene-small molecule associations by differential expression of gene following small molecule perturbation
Measurement: gene expression by L1000 assay

Increased expression (269):
RELB, RAB11FIP2, FSD1, BACE2, CHN1, ADO, NCOA3, DIXDC1, ADGRE5, ZDHHC6, WNT5A, LRP12, RANBP2, ZNF586, C3orf18, HLA-DQB2, MNAT1, SFN, CHMP6, LYPD3, FGF2, ADNP2, NR2F1, LTBP1, PDE4A,
DAAM2, TRAF2, ZNF813, PGAM1, NECTIN3, CXCL12, PLCL1, IFNG, SERTAD2, RHOBTB1, PDK2, DZIP1, BMERB1, CTIF, SMR3B, IL26, H6PD, RUNX3, NPPA, S100A7, ADAMTSL4, IDH3G, SNCAIP, ILF2, CHPT1,
BPHL, BIRC3, ADH5, LPAR2, VGLL3, KEL, PRKCA, CDC42EP4, SMAD7, NBAS, SLC22A4, PWWP3A, AOC1, NUDCD3, GDAP2, HTN1, ADCY3, GAS6, TRPC1, TNFRSF21, POPDC3, ADAMTS5, ZNF529, UQCRFS1, KRT17,
CCL18, SMCHD1, ZNF112, CARD14, EVI5, EGR2, PDGFRB, DMBT1, HBE1, PHB2, GPX4, TOMM20, SUSD5, CELSR3, PRRX2, TIMM50, PI3, PID1, COCH, CMKLR2, OLIG2, NFE2L2, ZNF250, PTGER2, SLC16A3,
CCL22, OPRL1, CHST3, PRKAG1, TRAPPC3, CRYZL1, PRR16, HSPA12A, IRGQ, PPIEL, BZW1, SEC24A, CCDC57, HSPA8, DDX18, TMEM45A, HOXC11, CLDN10, BCOR, TFDP2, CLIP3, MUC5B, SNU13, PCBP1, TLE1,
ZNF264, GIT1, LARGE1, NPAS2, C2orf68, ID1, DET1, SOCS5, LRP3, VCAM1, DMPK, PLPP3, VAX2, PLPPR1, UQCRC2, CCDC85B, CD1A, DYM, B9D2, CDKL5, MYCL, EIF3K, DUSP2, CRHR1, ZNF576,
MAPKAPK5, CRISP2, TRH, MEX3D, PRR14, SAR1A, MATK, SYNDIG1, HTN3, LINC01565, GPI, ITGB4, CAMKV, TNFSF14, FAM50B, SOX9, CCT4, PCBP2, ANKRD28, PGRMC2, GCM1, HOXD9, P4HA1, MOGS, TNFSF12,
MUL1, BRIX1, ADD2, REST, HACD1, ATG9A, B3GALNT1, MCF2, GLCE, MIR600HG, KHDRBS1, PSG3, PPP3CB, RELA, TCF7L2, CPS1, FURIN, GRIK4, LPAR1, TTC28, RBMX, CBR3, ZNF551, KIR2DL4, IL2RG,
CKMT2, NFE2L3, SULF1, AGAP2, CD101, IGHMBP2, MICALL2, WAC, TAF7, CST4, LAMA4, LMNA, GNE, TOX3, ACR, ASS1, NLGN3, NT5M, CEMIP, HSD11B2, SYT11, THY1, PORCN, ZFR2, NHLH1,
ZNF239, IL22, CNTLN, TAPBP, TNFAIP2, SH2D2A, BEX4, TPI1, LRPAP1, VPS28, PREPL, FXYD3, SCN3A, PTGES, H2BC12, EPHB6, KLHL20, ZNF304, TUBA1A, INTS14, NSG2, PERP, IMPACT, RNF38, ZCCHC2,
CEP135, PTPRO, TMEM151B, IMPA2, PIK3C2A, SOD2, ZNF623, KCNK1, EXTL1, ZNF3, ZFAND6, KRT6A, CDADC1, EMX2, MAP4K5, TSPAN4, TMC5, LDLRAD4, PIP4K2A

Decreased expression (274):
ENOPH1, ATP6V1D, C1orf116, CD320, SCGB1D1, ACAA1, BLNK, GAGE1, CNOT4, RETREG1, ENOSF1, ARPC2, CXCR4, LSM5, IPPK, SPON2, ARAP2, RASA1, ATP5F1E, PLXNA2, TAOK3, MOGAT2, NDUFB2-AS1, TNN, NKX2-2,
CERS4, CHRNG, CHM, GAS7, TTC9, VGLL1, LRRC17, PHEX, ABCC5, ACSL1, ARHGEF3, ABHD6, TIMM22, MDM2, GFRA4, NDUFC1, GPRC5C, DENND2D, ALDH1A1, GNRHR, ADA, C3orf52, LRCH4, TBCA, DHDDS,
DYNLRB1, RAB4A, HKDC1, PSMB10, AP1G2, POU3F2, CASP7, JMJD7, AGPS, GNA12, CCDC85C, LHX3, OSBPL10, GAMT, CYP1A1, NUP58, FFAR2, AXIN1, HEXB, CALCB, UIMC1, PCSK1, MAP3K9, RAB20, SFRP5,
CPA2, CD93, ATP5IF1, ABCA4, HEBP2, DNAJC4, MMP15, CHN2, SLC4A8, ATXN2L, VEGFD, RUFY1, SLC37A4, COBLL1, TTR, ART3, PNLIPRP1, CENPM, MT1X, APTX, POMC, CCNP, CELA3A, ADAM10, CTSG,
F2RL1, TMEM134, ZNF205-AS1, TCTN1, LACTB2, DAAM1, CD36, NRXN3, CARS2, CLPS, MEGF9, SH3YL1, COX7C, MAP3K7CL, IGFBP2, TYW1, PAWR, PLEKHA8P1, CPA1, IBSP, PNMA2, MALT1, FRK, PIK3C2B, VPS33A,
EIF4ENIF1, PNLIP, GRAMD1B, CDH3, HTT, PARP2, RBX1, KCNJ6, GPX3, CADPS, CALCA, NLRP3, DUS2, EFR3A, SLBP, ADGRG6, PTCD1, IGF2BP3, ABHD2, PTPN11, CELA3B, IL16, CAMK2B, CAND1, VPS52,
IMPDH1, RBM47, ATP6V0E2, CNKSR1, GSAP, RIMS2, EEA1, SRPX2, GPR37, NFATC3, CTSH, ZP2, RGL1, TAS2R4, TRIM9, RHBDF2, ATP5ME, GBE1, DGKE, ME1, PTS, ABCD4, TSHB, MFSD1, NBEAL2,
KITLG, SKAP1, S100A11, TPSG1, PLA2G1B, APOH, KLHDC10, NDUFB2, NEFM, VSNL1, RAB29, TNIK, IL18, HNF1A, SWAP70, ARG2, PECR, APBB2, TCAF1, TPD52, PPARA, DDC, G3BP1, TECR, PLA2G6,
GLT8D1, PLD1, GRB14, AGPAT5, MEAF6, SSX7, PLSCR1, EVL, FOXE1, NEURL1, CTNNA2, PPCS, E2F8, SLC25A23, RNF128, SGK2, ATP13A2, DENR, SCGN, ZNF862, RNF6, SLC66A3, FANCC, ARHGAP29, CHGA,
VTCN1, SERPINB8, PAFAH2, ZNF528, TSPAN14, OSM, ADRA1B, KISS1, TTC39A, MICALL1, MYO15A, HIPK3, FRMD8, CACNG4, AMOT, GIPC2, RPH3AL, MCCC2, MT2A, ABCA7, SERPINB1, SPACA1, IFT38, MYO19, LHX6,
MAP7, BTG2, ITGB7, MYH10, LAT2, RAB2A, UNC5C, MXRA5, MYO1B, CDS1, MRPL57, TMA7, ADAMTS13, NAXD, ADAMTS12, CDH5, RUNX1, EBF2, DUS4L, MMP13, GNPAT, TSPAN13, MSH3, ABCB1

Gene list: LIVF001-029
